Gene set: Proglumide_SW 900
Species: Homo sapiens
Database: Harmonizome dataset Tahoe Therapeutics Tahoe 100M Perturbation Atlas
Description: Proglumide perturbation in SW 900 cell line (Tahoe Therapeutics)
Set type: drug perturbation
Association: gene-drug perturbation associations by differential expression of gene following drug perturbation
Measurement: gene expression by RNA-seq

Increased expression (100):
CYP1B1 ITGA2 NAMPT AKAP12 TXNIP TPR HSP90AB1 DCBLD2 HNRNPU VMP1 RBM39 EREG PRRC2C VCL TBC1D8 HIF1A GOLGA4 PDLIM5 ITGB1 ATP2B4 NPM1 TOP1 SETD5 SQSTM1 RBM25
OGA ELL2 DUSP5 RRBP1 MYH9 ATXN2 CALM2 TAF1D TMF1 VEGFA BASP1 UBR5 WDR26 TMEM156 PRPF40A MBD5 JMJD1C TMEM263 WWTR1 SRRM1 NTN4 AREG BNIP3 PPFIA1 ANKRD17
FBXO32 PALLD RAB1A CTNND1 CREBRF DGKD PPFIBP1 NUCKS1 SEC24A PTPN12 NAP1L1 GOLM2 ACBD3 ZFC3H1 ABCA1 UIMC1 BZW1 SRP54 ATP13A3 DDIT4 CSNK1A1 KSR1 VPS53 RPS12 TMEM41B
HPCAL1 SMURF2 SMAD3 WAC SBF2 GOLPH3 CDC27 IL6ST B4GALT5 ARID4B SUCO PPP1R15A ANXA5 CEP350 PRKRIP1 NRIP1 MAP3K9 THOC2 KIF5B SMOX RERE ZMYND8 SIPA1L1 KMT2C CUL3

Decreased expression (100):
- GAPDH (glyceraldehyde-3-phosphate dehydrogenase)
- FTH1 (ferritin heavy chain 1)
- HSP90B1 (heat shock protein 90 beta family member 1)
- NRG1 (neuregulin 1)
- NDRG1 (N-myc downstream regulated 1)
- CXCL8 (C-X-C motif chemokine ligand 8)
- TMSB10 (thymosin beta 10)
- FN1 (fibronectin 1)
- PHLDA1 (pleckstrin homology like domain family A member 1)
- PTGS2 (prostaglandin-endoperoxide synthase 2)
- PTMA (prothymosin alpha)
- CADM1 (cell adhesion molecule 1)
- MRPS6 (mitochondrial ribosomal protein S6)
- VIM (vimentin)
- SOD2 (superoxide dismutase 2)
- HLA-B (major histocompatibility complex, class I, B)
- RPL35A (ribosomal protein L35a)
- PKM (pyruvate kinase M1/2)
- LOC112694756 (uncharaterized LOC112694756)
- IFI27 (interferon alpha inducible protein 27)
- FNDC3B (fibronectin type III domain containing 3B)
- HMGA2 (high mobility group AT-hook 2)
- RBPJ (recombination signal binding protein for immunoglobulin kappa J region)
- STC2 (stanniocalcin 2)
- HMGA1 (high mobility group AT-hook 1)
- MAP1B (microtubule associated protein 1B)
- P4HB (prolyl 4-hydroxylase subunit beta)
- FTL (ferritin light chain)
- ENO2 (enolase 2)
- SLC5A3 (solute carrier family 5 member 3)
- LOX (lysyl oxidase)
- SFTPA2 (surfactant protein A2)
- FOSB (FosB proto-oncogene, AP-1 transcription factor subunit)
- PDIA4 (protein disulfide isomerase family A member 4)
- LMNA (lamin A/C)
- ZSWIM6 (zinc finger SWIM-type containing 6)
- ERO1A (endoplasmic reticulum oxidoreductase 1 alpha)
- EPS8 (EGFR pathway substrate 8, signaling adaptor)
- UBC (ubiquitin C)
- POTEF (POTE ankyrin domain family member F)
- KCNMA1 (potassium calcium-activated channel subfamily M alpha 1)
- GRB10 (growth factor receptor bound protein 10)
- HSPA5 (heat shock protein family A (Hsp70) member 5)
- CALU (calumenin)
- CANX (calnexin)
- GLIS3 (GLIS family zinc finger 3)
- COPA (coat protein complex I subunit alpha)
- AEBP2 (AE binding protein 2)
- PGK1 (phosphoglycerate kinase 1)
- TRIO (trio Rho guanine nucleotide exchange factor)
- S100A6 (S100 calcium binding protein A6)
- TMSB4X (thymosin beta 4 X-linked)
- S100A10 (S100 calcium binding protein A10)
- DNM1L (dynamin 1L)
- PFN1 (profilin 1)
- INTS6 (integrator complex subunit 6)
- CENPF (centromere protein F)
- PTK2 (protein tyrosine kinase 2)
- SLC2A1 (solute carrier family 2 member 1)
- SDCBP (syndecan binding protein)
- DDX60 (DExD/H-box helicase 60)
- BSG (basigin (Ok blood group))
- TAGLN2 (transgelin 2)
- LDHA (lactate dehydrogenase A)
- LCORL (ligand dependent nuclear receptor corepressor like)
- SEMA4A (semaphorin 4A)
- LGALS1 (galectin 1)
- HILPDA (hypoxia inducible lipid droplet associated)
- AHNAK (AHNAK nucleoprotein)
- TANC2 (tetratricopeptide repeat, ankyrin repeat and coiled-coil containing 2)
- PPDPF (pancreatic progenitor cell differentiation and proliferation factor)
- ZC3HAV1 (zinc finger CCCH-type containing, antiviral 1)
- FLNA (filamin A)
- LIMCH1 (LIM and calponin homology domains 1)
- SCD (stearoyl-CoA desaturase)
- CTSD (cathepsin D)
- RPS5 (ribosomal protein S5)
- MAP4K4 (mitogen-activated protein kinase kinase kinase kinase 4)
- RPL37 (ribosomal protein L37)
- WARS1 (tryptophanyl-tRNA synthetase 1)
- MAML2 (mastermind like transcriptional coactivator 2)
- ACTG1 (actin gamma 1)
- SEL1L (SEL1L adaptor subunit of SYVN1 ubiquitin ligase)
- HLA-A (major histocompatibility complex, class I, A)
- ERLEC1 (endoplasmic reticulum lectin 1)
- RPS20 (ribosomal protein S20)
- RNF213 (ring finger protein 213)
- ANKRD28 (ankyrin repeat domain 28)
- HSP90AA1 (heat shock protein 90 alpha family class A member 1)
- HNRNPA2B1 (heterogeneous nuclear ribonucleoprotein A2/B1)
- SAR1A (secretion associated Ras related GTPase 1A)
- MIDEAS (mitotic deacetylase associated SANT domain protein)
- RASAL2 (RAS protein activator like 2)
- CRELD2 (CRELD disulfide isomerase 2)
- RPL26 (ribosomal protein L26)
- CALR (calreticulin)
- SPDYA (speedy/RINGO cell cycle regulator family member A)
- RPL31 (ribosomal protein L31)
- BICD1 (BICD cargo adaptor 1)
- NPR2 (natriuretic peptide receptor 2)
